CPC014 HA1E 6H-hy-11068-10.0
Homo sapiens, Enrichr library LINCS L1000 Chem Pert

Set type: genes differentially expressed after treatment with a drug or compound
Resource: https://clue.io/

Up-regulated or higher (58):
- ZNF821 (zinc finger protein 821)
- CEND1 (cell cycle exit and neuronal differentiation 1)
- CD4 (CD4 molecule)
- ZBTB24 (zinc finger and BTB domain containing 24)
- MARS1 (methionyl-tRNA synthetase 1)
- BCL7A (BAF chromatin remodeling complex subunit BCL7A)
- CCND2 (cyclin D2)
- COPZ1 (coat protein complex I subunit zeta 1)
- ADAM17 (ADAM metallopeptidase domain 17)
- ZNHIT6 (zinc finger HIT-type containing 6)
- BHMT2 (betaine--homocysteine S-methyltransferase 2)
- MFNG (MFNG O-fucosylpeptide 3-beta-N-acetylglucosaminyltransferase)
- KCND3 (potassium voltage-gated channel subfamily D member 3)
- DDB1 (damage specific DNA binding protein 1)
- AP3S2 (adaptor related protein complex 3 subunit sigma 2)
- NRIP3 (nuclear receptor interacting protein 3)
- PRAMEF12 (PRAME family member 12)
- TAX1BP1 (Tax1 binding protein 1)
- TBC1D1 (TBC1 domain family member 1)
- ZNF79 (zinc finger protein 79)
- PRAMEF11 (PRAME family member 11)
- DDX31 (DEAD-box helicase 31)
- RTN3 (reticulon 3)
- IL16 (interleukin 16)
- DUSP7 (dual specificity phosphatase 7)
- FZD9 (frizzled class receptor 9)
- ZNHIT3 (zinc finger HIT-type containing 3)
- ZSCAN12 (zinc finger and SCAN domain containing 12)
- BMP3 (bone morphogenetic protein 3)
- WASHC3 (WASH complex subunit 3)
- ZYX (zyxin)
- ACAA2 (acetyl-CoA acyltransferase 2)
- ZNF783 (zinc finger protein 783)
- YRDC (yrdC N6-threonylcarbamoyltransferase domain containing)
- AARS1 (alanyl-tRNA synthetase 1)
- LAMA4 (laminin subunit alpha 4)
- RGS9 (regulator of G protein signaling 9)
- ZNHIT2 (zinc finger HIT-type containing 2)
- ATP6V0A1 (ATPase H+ transporting V0 subunit a1)
- ATRAID (all-trans retinoic acid induced differentiation factor)
- PAGR1 (PAXIP1 associated glutamate rich protein 1)
- SPICE1 (spindle and centriole associated protein 1)
- ZNF787 (zinc finger protein 787)
- NRF1 (nuclear respiratory factor 1)
- PATJ (PATJ crumbs cell polarity complex component)
- NPM1 (nucleophosmin 1)
- CCKBR (cholecystokinin B receptor)
- IL22RA1 (interleukin 22 receptor subunit alpha 1)
- MVP (major vault protein)
- CPOX (coproporphyrinogen oxidase)
- IGHM (immunoglobulin heavy constant mu)
- INTS9 (integrator complex subunit 9)
- DICER1 (dicer 1, ribonuclease III)
- SIGLEC8 (sialic acid binding Ig like lectin 8)
- LSM14A (LSM14A mRNA processing body assembly factor)
- ANK2 (ankyrin 2)
- POGLUT2 (protein O-glucosyltransferase 2)
- ADRA1A (adrenoceptor alpha 1A)

Down-regulated or lower (34):
- DPT (dermatopontin)
- RNASEH2A (ribonuclease H2 subunit A)
- SIKE1 (suppressor of IKBKE 1)
- CDHR1 (cadherin related family member 1)
- SSTR3 (somatostatin receptor 3)
- SPINK2 (serine peptidase inhibitor Kazal type 2)
- SLC26A1 (solute carrier family 26 member 1)
- SOX11 (SRY-box transcription factor 11)
- PLXNA1 (plexin A1)
- KDELR2 (KDEL endoplasmic reticulum protein retention receptor 2)
- KLF3-AS1 (KLF3 antisense RNA 1)
- CETN3 (centrin 3)
- PHGDH (phosphoglycerate dehydrogenase)
- PLXDC1 (plexin domain containing 1)
- COMT (catechol-O-methyltransferase)
- ATN1 (atrophin 1)
- ABCG1 (ATP binding cassette subfamily G member 1)
- LDB3 (LIM domain binding 3)
- DR1 (down-regulator of transcription 1)
- AP1M2 (adaptor related protein complex 1 subunit mu 2)
- PSMD9 (proteasome 26S subunit, non-ATPase 9)
- HOXD11 (homeobox D11)
- POP5 (POP5 ribonuclease P/MRP subunit)
- TMEM109 (transmembrane protein 109)
- ALDH9A1 (aldehyde dehydrogenase 9 family member A1)
- GAR1 (GAR1 ribonucleoprotein)
- CCL5 (C-C motif chemokine ligand 5)
- ALDH3B1 (aldehyde dehydrogenase 3 family member B1)
- RAI14 (retinoic acid induced 14)
- EGOT (eosinophil granule ontogeny transcript)
- SLC22A1 (solute carrier family 22 member 1)
- EIF4E2 (eukaryotic translation initiation factor 4E family member 2)
- CENPM (centromere protein M)
- ERC2 (ELKS/RAB6-interacting/CAST family member 2)
